Organism: Homo sapiens
Source: Harmonizome dataset CMAP Signatures of Differentially Expressed Genes for Small Molecules
Set type: small molecule perturbation
Association: gene-small molecule associations by differential expression of gene following small molecule perturbation
Measurement: gene expression by microarray

Increased expression (100):
- H3C1 (H3 clustered histone 1)
- PVT1 (Pvt1 oncogene)
- EFCAB11 (EF-hand calcium binding domain 11)
- TDRD12 (tudor domain containing 12)
- DCN (decorin)
- PLAT (plasminogen activator, tissue type)
- GP2 (glycoprotein 2)
- SERHL2 (serine hydrolase like 2)
- ATP11A (ATPase phospholipid transporting 11A)
- NOX1 (NADPH oxidase 1)
- ANG (angiogenin)
- GPR15 (G protein-coupled receptor 15)
- KRT8 (keratin 8)
- TNXB (tenascin XB)
- CACNB1 (calcium voltage-gated channel auxiliary subunit beta 1)
- NR4A2 (nuclear receptor subfamily 4 group A member 2)
- CLSTN3 (calsyntenin 3)
- H3C11 (H3 clustered histone 11)
- SPON2 (spondin 2)
- AHNAK (AHNAK nucleoprotein)
- RBMS2 (RNA binding motif single stranded interacting protein 2)
- CA7 (carbonic anhydrase 7)
- SPTBN5 (spectrin beta, non-erythrocytic 5)
- PDLIM3 (PDZ and LIM domain 3)
- PRELP (proline and arginine rich end leucine rich repeat protein)
- EPM2A (EPM2A glucan phosphatase, laforin)
- FOS (Fos proto-oncogene, AP-1 transcription factor subunit)
- RERE (arginine-glutamic acid dipeptide repeats)
- XRCC4 (X-ray repair cross complementing 4)
- LIME1 (Lck interacting transmembrane adaptor 1)
- CLIP2 (CAP-Gly domain containing linker protein 2)
- FBLN1 (fibulin 1)
- FUT7 (fucosyltransferase 7)
- SPEF1 (sperm flagellar and cilia associated 1)
- L1TD1 (LINE1 type transposase domain containing 1)
- UBE2I (ubiquitin conjugating enzyme E2 I)
- GYPB (glycophorin B (MNS blood group))
- CD6 (CD6 molecule)
- PER1 (period circadian regulator 1)
- SSX3 (SSX family member 3)
- SCG2 (secretogranin II)
- HYAL3 (hyaluronidase 3)
- SCN10A (sodium voltage-gated channel alpha subunit 10)
- APLP1 (amyloid beta precursor like protein 1)
- LMX1B (LIM homeobox transcription factor 1 beta)
- FLI1 (Fli-1 proto-oncogene, ETS transcription factor)
- NR6A1 (nuclear receptor subfamily 6 group A member 1)
- EPYC (epiphycan)
- RAPGEF5 (Rap guanine nucleotide exchange factor 5)
- ASCL1 (achaete-scute family bHLH transcription factor 1)
- GHRH (growth hormone releasing hormone)
- SSX1 (SSX family member 1)
- CSRP3 (cysteine and glycine rich protein 3)
- RUNX1 (RUNX family transcription factor 1)
- COL6A1 (collagen type VI alpha 1 chain)
- CD70 (CD70 molecule)
- SIT1 (signaling threshold regulating transmembrane adaptor 1)
- PLCE1 (phospholipase C epsilon 1)
- B3GNT4 (UDP-GlcNAc:betaGal beta-1,3-N-acetylglucosaminyltransferase 4)
- SCAND2P (SCAN domain containing 2 pseudogene)
- FGA (fibrinogen alpha chain)
- NEB (nebulin)
- WNT16 (Wnt family member 16)
- IGFALS (insulin like growth factor binding protein acid labile subunit)
- SLC17A7 (solute carrier family 17 member 7)
- MAGEA3 (MAGE family member A3)
- SCUBE3 (signal peptide, CUB domain and EGF like domain containing 3)
- MKRN3 (makorin ring finger protein 3)
- EXPH5 (exophilin 5)
- PRDM14 (PR/SET domain 14)
- UBA6 (ubiquitin like modifier activating enzyme 6)
- WNT2B (Wnt family member 2B)
- TREM2 (triggering receptor expressed on myeloid cells 2)
- SIGLEC8 (sialic acid binding Ig like lectin 8)
- HOXD11 (homeobox D11)
- FGF2 (fibroblast growth factor 2)
- KHK (ketohexokinase)
- MEGF6 (multiple EGF like domains 6)
- KIAA1549L (KIAA1549 like)
- SORBS2 (sorbin and SH3 domain containing 2)
- HTN1 (histatin 1)
- C6 (complement C6)
- NTRK2 (neurotrophic receptor tyrosine kinase 2)
- SLC16A5 (solute carrier family 16 member 5)
- IGLJ3 (immunoglobulin lambda joining 3)
- CA9 (carbonic anhydrase 9)
- RFX2 (regulatory factor X2)
- CCL18 (C-C motif chemokine ligand 18)
- SMG6 (SMG6 nonsense mediated mRNA decay factor)
- HNRNPD (heterogeneous nuclear ribonucleoprotein D)
- FOXO4 (forkhead box O4)
- SIX3 (SIX homeobox 3)
- KRT15 (keratin 15)
- AGO4 (argonaute RISC component 4)
- ITGA7 (integrin subunit alpha 7)
- SLC48A1 (solute carrier family 48 member 1)
- PICK1 (protein interacting with PRKCA 1)
- LRRC37BP1 (leucine rich repeat containing 37B pseudogene 1)
- BCL2L10 (BCL2 like 10)
- CCDC70 (coiled-coil domain containing 70)

Decreased expression (98):
ARC, IGSF1, HOXC13, CPA4, FAM110B, BRINP2, RAB3IL1, HLA-DMA, ARID3B, ZBTB6, PHEX, TNKS2, HNRNPA3P1, LZTS3, COBL, DNAL4, APOM, GCNT1, DNMT3A, PLA2G4C, PDE12, CLCN6, SSTR4, KLRG1, IPO8,
CORT, CCDC121, ACBD4, DTX2, A2M, RAB40C, PLEKHO2, HTR1E, PLA2G3, PITPNM1, GPR143, UNC119, NOTCH4, CBL, ZNF552, GPRIN2, CABYR, C1orf105, KLF2, CDKL3, HSF2BP, RASAL1, IKZF5, RFXAP, PIP5K1A,
MCC, SLC16A4, MANBA, OSGIN1, RPH3A, BCO1, CDK18, EXOC6B, FLCN, MDM4, GUSBP3, AHSP, CLEC4E, MTCP1, ADAP2, HROB, GEM, CD82, USB1, IQSEC2, HMOX1, CAMK1, KANSL1L, DRD1, PLCD1,
ZBTB44, CPEB3, MTNAP1, F2R, ATP8B2, EMSY, DGKE, ZNF747, LMTK2, ACP3, TMEM254, SLC5A5, HDAC11, RPA4, BHLHE41, ADM, ZNF532, HIRA, CNR2, PRELID3A, OASL, FLJ11710, ADCY7

Gene set: fluocinonide-3933
